Set: BRD-K04546108_-666_A375_6.0_h_10.0_um
Species: Homo sapiens
Database: Harmonizome dataset LINCS L1000 CMAP Signatures of Differentially Expressed Genes for Small Molecules
Set type: small molecule perturbation
Association: gene-small molecule associations by differential expression of gene following small molecule perturbation
Measurement: gene expression by L1000 assay

Increased expression (73):
- 1060P11.3
- ACKR3 (atypical chemokine receptor 3)
- ADH1B (alcohol dehydrogenase 1B (class I), beta polypeptide)
- AEBP1 (AE binding protein 1)
- AKAP12 (A-kinase anchoring protein 12)
- AKR1C1 (aldo-keto reductase family 1 member C1)
- AKR1C2 (aldo-keto reductase family 1 member C2)
- APOA1 (apolipoprotein A1)
- AREG (amphiregulin)
- ARPP19 (cAMP regulated phosphoprotein 19)
- BHLHE41 (basic helix-loop-helix family member e41)
- CCL20 (C-C motif chemokine ligand 20)
- CD24 (CD24 molecule)
- CGRRF1 (cell growth regulator with ring finger domain 1)
- CKB (creatine kinase B)
- COBLL1 (cordon-bleu WH2 repeat protein like 1)
- CPE (carboxypeptidase E)
- CXCL10 (C-X-C motif chemokine ligand 10)
- CXCL13 (C-X-C motif chemokine ligand 13)
- DDAH1 (dimethylarginine dimethylaminohydrolase 1)
- DDC (dopa decarboxylase)
- DDX3Y (DEAD-box helicase 3 Y-linked)
- DLK1 (delta like non-canonical Notch ligand 1)
- DPT (dermatopontin)
- EGR3 (early growth response 3)
- ENPP2 (ectonucleotide pyrophosphatase/phosphodiesterase 2)
- EPB41L3 (erythrocyte membrane protein band 4.1 like 3)
- FBLN1 (fibulin 1)
- FCGBP (Fc gamma binding protein)
- FHL1 (four and a half LIM domains 1)
- G0S2 (G0/G1 switch 2)
- GPC3 (glypican 3)
- GUCY1A1 (guanylate cyclase 1 soluble subunit alpha 1)
- HLF (HLF transcription factor, PAR bZIP family member)
- ID4 (inhibitor of DNA binding 4)
- IFI27 (interferon alpha inducible protein 27)
- IL1RN (interleukin 1 receptor antagonist)
- ITM2A (integral membrane protein 2A)
- KDM5D (lysine demethylase 5D)
- KLF6 (KLF transcription factor 6)
- KRT19 (keratin 19)
- KRT8 (keratin 8)
- MAF (MAF bZIP transcription factor)
- MAOB (monoamine oxidase B)
- MAP7 (microtubule associated protein 7)
- MXRA5 (matrix remodeling associated 5)
- OLFM1 (olfactomedin 1)
- OLFM4 (olfactomedin 4)
- OPHN1 (oligophrenin 1)
- ORM1 (orosomucoid 1)
- PENK (proenkephalin)
- PLAGL1 (PLAG1 like zinc finger 1)
- PLPP3 (phospholipid phosphatase 3)
- PTGER4 (prostaglandin E receptor 4)
- REC8 (REC8 meiotic cohesin complex component)
- RGS2 (regulator of G protein signaling 2)
- RNASET2 (ribonuclease T2)
- SCG2 (secretogranin II)
- SELENOP (selenoprotein P)
- SERPINB2 (serpin family B member 2)
- SERPINF1 (serpin family F member 1)
- SFN (stratifin)
- SLC26A3 (solute carrier family 26 member 3)
- SPINK1 (serine peptidase inhibitor Kazal type 1)
- SSPN (sarcospan)
- SYBU (syntabulin)
- TATDN2 (TatD DNase domain containing 2)
- THBS2 (thrombospondin 2)
- TPSAB1 (tryptase alpha/beta 1)
- TPSB2 (tryptase beta 2)
- UGT2B28 (UDP glucuronosyltransferase family 2 member B28)
- ZFP36L2 (ZFP36 like 2 zinc finger CCCH-type)
- ZFPM2 (zinc finger protein, FOG family member 2)

Decreased expression (54):
ALDH1A3 AQP3 ASPM BEX3 BRD8 CCN2 CD58 CDC25B CEMIP2 COL5A2 CSRP2 CST1 CYP1B1 DLGAP5 FOSL1 FXYD5 GNE IER3 KIF14 KIF20A KIF23 KIF2C KLHDC10 KPNB1 LAMB1
LBR LDHB LEF1 MACROH2A1 MKI67 NDC80 NRN1 PHLDA1 PLEKHA5 PLK1 PODXL PTPN12 RPS6KA1 RXYLT1 SACM1L SMC4 STX1A THBS1 TOP2A TRAPPC3 TRIP6 TUBB6 UBE2C UTP14A WNT5A
WWTR1 XPO7 ZIC1 ZNF586
